Gene set: SF3B2
Species: Homo sapiens
Database: Harmonizome dataset CM4AI KOLF21J CRISPRi Gene Perturbation Atlas
Description: splicing factor 3b, subunit 2, 145kDa. This gene encodes subunit 2 of the splicing factor 3b protein complex. Splicing factor 3b, together with splicing factor 3a and a 12S RNA unit, forms the U2 small nuclear ribonucleoproteins complex (U2 snRNP). The splicing factor 3b/3a complex binds pre-mRNA upstream of the intron's branch site in a sequence-independent manner and may anchor the U2 snRNP to the pre-mRNA. Splicing factor 3b is also a component of the minor U12-type spliceosome. Subunit 2 associates with pre-mRNA upstream of the branch site at the anchoring site. Subunit 2 also interacts directly with subunit 4 of the splicing factor 3b complex. Subunit 2 is a highly hydrophilic protein with a proline-rich N-terminus and a glutamate-rich stretch in the C-terminus. [provided by RefSeq, Jul 2008] (NCBI Entrez Gene Database, 10992)
Set type: gene perturbation
Association: gene-gene perturbation associations by differential expression of gene A following perturbation of gene B
Measurement: gene expression by RNA-seq

Increased expression (301):
GPR22, CRX, PLK3, TFR2, GMNC, MLANA, UBE2QL1, HYPK, ATOH1, MPL, RASSF5, ATP1A4, CELA1, KCNIP3, FBXO4, ZNF233, ZNF180, TCAF2, CCR9, ABHD15, HAS2, FOXD4L1, CNTN6, TUBA4B, RGPD1,
ABO, OVCH1, CD38, NBPF10, ZNF774, LOXL4, NEURL2, RAB7B, ABCC11, C9orf43, SHISA3, FRG2C, SHBG, PIRT, BUD31, BST1, ASNS, MYL5, FAM181B, RASD2, BTF3L4, RPH3A, TECTA, MIXL1, ZNF563,
BTBD19, CBR3, PXDNL, MYT1L, GJA9, AGTR1, SOX7, SCN4A, MALRD1, EGFLAM, NYAP1, CDH5, TP73, LCMT2, TSSK6, CLDN9, IL15RA, PRB3, HHEX, GDA, FAM3D, HBA2, SCARA3, ANGPT4, MAP3K6,
C7orf78, C1orf87, SLC26A4, CTRL, PKD1L1, UPB1, MC1R, CCNB3, STRIP1, OR2AG1, LENG9, TRIL, TNC, GMPR, SNAP25, SERPINE3, TNK1, HPCAL4, VASH1, IL6, TPTE, RSPH14, NANOS3, CD160, UGT1A3,
MYRF, ZNF461, MITF, FSD2, VPS37D, MAN2A2, PCDHGA1, CCNP, PRODH, TEX13C, ALS2CL, DENND1C, CNTD1, MAP6, PEAK3, VSTM4, CDH12, TCIRG1, HPD, KCNS1, C11orf96, HHATL, CRYBB3, ODAD4, DCLK3,
HGH1, DNAJC12, LRRIQ3, CHCT1, LSMEM2, AMN, PLD6, RIBC1, HMGB4, SAMSN1, CATSPERT, CCDC71, EVI2A, GOLGA8H, DLGAP2, CFI, PHOX2A, CLEC1A, DRC10, PNMA6F, TMEM272, LOC124904542, KLHDC8A, GPR68, NPIPA6,
LHX2, CLEC4A, LYPD5, FLRT3, CDH26, SLC36A3, GABRB1, GLRA1, ACTR3C, PIK3C2G, LIMS2, BGN, OTOA, ARC, AZIN2, NAP1L5, NECTIN4, H3C1, FUT5, MT1M, WBP2NL, ASB11, GABRG1, RHCE, FKBPL,
CACNA2D4, CD8B, SAPCD1, EFNB1, ZNF534, HHIPL1, C4orf51, TRMO, STBD1, TIGIT, KIAA0513, FBXO32, NPIPB15, CCDC163, ETFBKMT, CLBA1, SLA2, ARHGAP27, NOG, GBA3, NBPF8, KCNC1, PIERCE2, HSPB2, DNAI7,
CSPG5, RORC, PRSS57, SERPIND1, OR3A2, PTEN, C11orf71, ING3, KCTD18, TBC1D5, GPX3, RAPGEF3, FAU, CA5B, TAF3, SOX6, PLEKHO2, ZNF74, C3orf49, SLC3A1, CDYL, PIGO, KIAA0930, BICD2, PDE8A,
TERT, PCIF1, CAPN15, CYRIB, H1-4, LRP11, ZMYM4, HIGD1A, C1QL1, SACK1G, TNFRSF10C, HERC6, PPP2R5B, ACOT6, ANKRD16, CUTC, CFTR, SSX2IP, LSS, HRAS, AFG2B, RAB11FIP2, RABL6, AP3M1, MCM4,
OSBPL2, KRTDAP, ANP32B, TCN2, EIF2AK3, CSE1L, TMEM120A, KIDINS220, GRIK5, HSP90AA1, NPAT, PEG10, SNX6, RHOH, TMX1, SMAP1, CLN3, ASAH1, RAB27A, ZNF28, BKGD, RNF40, IQGAP2, P2RY12, PHETA2,
ZSCAN10, NACAD, KCNH6, RCL1, ZNF879, ARMH2, CRYGS, PEX12, KIFBP, CCDC14, B4GALNT3, GAP43, INTS9, AK4, OSTM1, RNF2, TCEAL5, GTF2I, SAXO1, RBM17, ACAN, SLC24A5, AGER, LPAR6, HTRA3,
ERG28

Decreased expression (152):
PABIR3 ZSCAN32 KCNN1 AGAP9 TUSC1 CCDC74A ZNF844 HRH2 CATSPER4 ZNF660 ZNF554 PRTG HEXD ZHX2 KCTD14 TMEM109 HEPH FECH HEATR4 ZNF480 SDHAF4 SMIM8 RAB39B FCHO1 SMC2
MAD2L1 BMP6 SPDYA IRF1 PVALB POLG POMGNT2 C10orf88 KLC1 MTX2 MAFK OGFOD2 METTL18 SNAI1 EXOC8 PRDM11 IRAK2 MOGAT1 CRYL1 FAM86B1 CIAO3 CLDN19 TMEM126B SLC2A6 GDF6
ZNF25 PDE1A F3 ZNF853 TMEM144 WSCD2 SKIDA1 DYRK1B DDIT4L SPOCD1 SLC30A3 FHIP1B P2RY11 ATP10A ANKRD35 TSPYL4 CRYBA4 DCAF12L1 NEK8 TCTA C14orf93 ZEB1 NFATC1 C3orf18 DSC3
SPTLC3 AGBL2 SLC47A1 ZNF408 SLA TMBIM1 RSPH9 ADAM12 GAL3ST4 TRIO MTNAP1 RPS10 CCDC138 ZNF578 FAM234A TOR2A IFI30 CTNNBIP1 BPGM BAG1 TMEM141 PPP6C SMNDC1 GATD1 SLCO3A1
LSM6 SUMO2 HNRNPA1 FBXO3 SF3A1 VANGL2 C1orf216 GLP1R NFKBIB TMEM92 TMEM87B WDR24 DDAH1 SPIN4 RASSF1 MAP3K15 NXF1 PFN1 ZNF546 NME2 NFKBID BANK1 SDHA ESD ACP2
GORAB PRRG1 ZNF701 MAN2C1 CARF COQ7 DMC1 RBM48 COL4A5 EIF3G NENF KDM4A CBX7 TMPRSS2 TMOD2 ABCA3 C6orf47 SLC43A1 DHX34 PHB2 MPG RAB43 LRP2BP SIRT3 FAM227A
ETHE1 PHTF2
